# epidermalgrowthfactor GSE57547 mcf7:178

Organism: Homo sapiens
Source: Enrichr library MCF7 Perturbations from GEO
Set type: genes differentially expressed in MCF7 cells after a perturbation
Resource: http://www.ncbi.nlm.nih.gov/geo/

Up-regulated or higher (268):
ACP6, ACTB, ACTG1, ACTN4, ADRM1, ANXA2, AQP3, AREG, ARF4, ARHGAP12, ATG101, ATP1B1, AZIN1, BAMBI, BASP1, BLNK, BLOC1S2, BSG, BUB3, BZW1, C11ORF48, C14orf119, CALM2, CCND1, CCT2,
CCT5, CDK2AP1, CEBPB, CERS2, CFL1, CHSY1, CIB1, CLDN4, CLDN7, CORO1C, CRABP2, CSRP1, DCAF6, DDX21, DDX5, DHCR7, DKC1, DKK1, DNAJB1, DNMBP, DUSP4, DUSP5, EEF1A1, EEF1A1P9, EEF1A2,
EEF1G, EGR1, EGR3, EID1, EIF1, EIF4A1, EIF4A3, ENC1, ENO1, EPHA2, ERRFI1, ETF1, EZR, F2RL1, FADD, FLNA, GAPDH, GCH1, GDF15, GEM, GNA13, GNB2, GNPNAT1, GPR87, GPRC5A,
H2BC12L, H3-3B, HIF1A, HK1, HMGCR, HMGN1, HNRNPAB, HNRNPF, HOMER1, HPCAL1, HSP90AB1, HSPB1, HSPH1, HYAL2, ID1, IDI1, IER2, IER3, IER5, IER5L, ILF2, INSIG1, IRF2BPL, IRX3, ITGA2,
ITGB6, JPT1, JUNB, JUND, JUP, KDM5B, KLF10, KLF4, KPNB1, KRT18, KRT8, KRT80, KRT81, LDHA, LIF, LOC100288985, LOC100509764, LONRF2, LRATD2, LRRC8A, LSR, LUZP6, LXN, LYPD3, MAFF,
MAP1LC3B, MAP3K1, MAPK1IP1L, MAPK6, MARCKSL1, MAT2A, MBOAT7, MCL1, METRNL, MID1IP1, MIR21, MIR4435-2HG, MREG, MRFAP1, MRPL49, MT-CO1, MT-CO2, MT-ND4, MYADM, MYL12B, NME1, NME7, NOL11, NPM1, NRAS,
NXT1, ODC1, OXTR, PALLD, PCBP1, PEDS1, PFN1, PFN2, PHF13, PHLDA1, PHLDA2, PIM3, PITPNB, PKM, PLK2, PLOD3, PMEPA1, PPIA, PPIF, PPM1G, PPP1CA, PPP1R15B, PPP4C, PRDX1, PRKAR1A,
PRMT6, PSMD12, PTBP1, PTP4A1, PTRH2, R3HDM4, RAB10, RAN, RAP1B, RARS1, RASD1, RBMS1, RND3, RNPS1, RPF2, RPL12, RPL18AP3, RPL23A, RPL28, RPL41, RPL7A, RPL8, RPLP0, RPLP0P6, RPS18,
RPS19, RPS2, RPS26, RPS3, RPS6KB1, S100A10, S100A16, SEM1, SEMA3C, SEPHS2, SERINC5, SERTAD1, SFN, SHC1, SHISA2, SLC10A3, SLC12A2, SLC25A3, SLC25A32, SLC25A5, SLC4A2, SMIM15, SNRPB, SNRPF, SOWAHC,
SOX9, SPATA24, SPATA2L, SPRED2, SRSF2, STAU1, STC1, SUCO, SYTL2, TFF1, TLNRD1, TM4SF1, TMSB10, TNFRSF11B, TNFRSF12A, TNFRSF21, TOP1, TPD52L2, TRA2B, TRIB1, TRIB2, TUBA1B, TUBA1C, TUBB, TUBB3,
TUBB4B, TUBB6, UBC, UBE2C, UBE2S, UGDH, VCL, VMP1, WDR47, YTHDF1, YWHAG, YWHAZ, ZFP36, ZFP36L2, ZNF593, ZNF706, ZSWIM6, ZYX

Down-regulated or lower (332):
XBP1, SRRT, KLHDC2, SRSF9, POLR2J, NOP58, MRPS21, SULT1A1, MDH2, S100P, AP1G2, EIF3E, COX7C, RPN2, H2AZ1, CTSA, SDHA, NDUFS5, NDUFA1, VAMP8, LOC100507625, SH3BGRL, CEP15, MUC1, WASH7P,
ENOSF1, AGR3, HERC2P9, NDUFB10, CLDN3, EXOC1, LOC100272216, NDUFB11, RPL4, WASH3P, RPL35, SLC19A2, UFC1, SRSF11, SNHG6, RPS5, CMBL, NDUFB5, RPS13, TPD52L1, ACTMAP, C6orf141, RPS10, ATP6AP1, PKD1P1,
GABARAPL2, ZNF721, COXFA4, GOLGA8A, STX16, SERPINA3, BCAP31, HNRNPA3, RPS25, PTPRO, TMEM258, PFDN4, RPL22, GUSB, RPS8, PRXL2A, LSM3, GLA, EFHD1, TUBA1A, COX7B, SCUBE2, SNHG19, MGME1, LOC399491,
RPL11, PSMA7, PCDHGA4, MTMR4, EVL, SNRPD3, LETMD1, OLA1, H2BC8, TCEAL4, TBC1D3H, SF3B1, RPL31, PIGP, PGAM1, EEF2, KRTCAP2, DDB2, SAPCD2, MCCC1, MYOF, LAMA5, NSUN5P2, AGR2, USP32,
RPL26L1, NBPF14, WWP1, TRIM33, NPIPA1, NR2F2, CBX1, MT-ATP6, RPS27A, TMC4, ZNF292, COX7A2, NME4, DDX39B, SOD1, BPTF, MT-CO3, ERP29, PSME2, PTPRF, LINC01002, KIF20A, NUSAP1, EIF3L, NOP53,
GTF2IP1, HILPDA, RPN1, LOC728825, APOD, THOC7, RPL32, RASEF, TMEM14C, ACTL6A, MICU2, RPL13AP6, GABARAP, VDAC2, RGL2, TIMP1, PDPR, EEF1B2, AUP1, SLC35E2B, SRSF5, ATOSA, FTX, ZNF91, NPDC1,
DYNC2I2, INTS8, CHKB, FXYD3, H2BC21, AMIGO2, DHRS2, FTL, LOC93622, TSC1, PMS2P9, MYL6, ERBB3, SSR4, TBCA, NBPF11, NSMCE1, RNF167, ARMCX1, RPL34, RPL27, CCNL2, HP1BP3, LOC645722, MUTYH,
STARD10, RPA3, PPIB, AMZ2, NBPF15, ABCA5, NSUN5P1, PPDPF, RRM1, HEATR6, RPL36AL, FAM50A, IARS1, ITM2B, ELAPOR1, UQCRH, B2M, CCNG1, CUTA, ASS1, RPS9, RNASEK, WASHC2C, ACADVL, ATRAID,
CDK5RAP3, FAM217B, PDZD11, MZT2A, CREG1, TATDN1, SPPL2A, NME1-NME2, NACA4P, GREB1, CYBC1, MSMB, DHX40, POP5, SRP14, CRNDE, CD63, TMBIM4, NBPF1, PILRB, RPL9, LDOC1, NBPF9, RPS14P3, SAC3D1,
DNAJC1, TOB1, ERH, HSPA8, UBB, EOLA2, GDPD3, CSDE1, RPL36A, OST4, MALAT1, PARK7, ATP5ME, BAG6, CD81, TALDO1, HMGB2, PI4KAP1, ISCU, LLGL2, SPINT2, CNPY2, CTBP2, NFKBIZ, H2AC6,
BRD8, EEF1D, PPT1, RPL5, TPBG, PSMA1, ZNF367, RPL24, NUCB2, ACKR3, ATP5MK, ATP5PF, PRR11, SRP9, BCAS2, NDUFA13, SURF1, H2BC12, HNRNPA2B1, DCPH1, SDHAP1, CTSL, GSE1, UBA52, SULF2,
NRIP1, ATOX1, NFKBIA, CREB3L4, PGF, H3P6, SGCG, PSMD14, HMGN3, H2BC5, RPS20, PFDN5, SLC2A10, MTHFD1, MRPL33, ATP5F1E, COPB1, MYO5C, MT-ND3, NPIPB5, TFF3, BRIP1, PABPC3, PRR15L, PSRC1,
WASH2P, GRN, SGSM2, NSA2, EIF3H, KIFC2, PNRC1, LINC01003, RPL23, NBPF12, PRDX4, TPX2, COX4I1, CDIPT, ANXA2P2, ZWINT, ANKRD36B, HACD3, RPS4X, NEAT1, PAN3, RPL6, YPEL3, SULT1A4, MLPH,
BCAS3, NDUFB9, TOMM7, ST6GALNAC2, DSTN, RPL14, ANP32B

Study: GSE57547
